# TOX4 SIRNA HCT116 HUMAN GSE56788 RNASEQ

Organism: Homo sapiens
Source: Enrichr library TF Perturbations Followed by Expression
Set type: genes differentially expressed after knockdown, knockout, mutation or overexpression of the named gene
Resource: http://www.ncbi.nlm.nih.gov/geo/

Up-regulated or higher (446):
ABCE1, ACLY, ACSL3, ACTB, ACTR2, ADIPOR1, ADIPOR2, ALDOA, ANKIB1, ANLN, ANP32B, ANP32E, ANXA1, ANXA2, ANXA5, AP1G1, AP1S1, AP2A1, AP2B1, AP2M1, AP2S1, API5, APLP2, APP, ARCN1,
ARF1, ARF4, ARHGDIA, ARL6IP1, ARPC1A, ARPC2, ARPP19, ASPH, ATAD2, ATP13A3, ATP1A1, ATP5F1A, ATP5F1B, ATP5MC1, AVL9, B2M, BAG3, BAG6, BAZ2A, BIRC5, BLTP2, BRK1, BSG, BTBD1, BUB1,
BUB3, BUD23, BZW1, BZW2, CACUL1, CACYBP, CALM1, CALM2, CALM3, CAP1, CAPN2, CAPNS1, CAPRIN1, CBX1, CBX3, CCNA2, CCNB1, CCNF, CCT2, CCT5, CCT6A, CCT7, CCT8, CD164, CDC25B,
CDK2AP1, CDKN1A, CFL1, CHD3, CHD4, CHPF, CKAP2, CKAP5, CLIC4, CLTC, CMPK1, CNOT1, CNOT7, COLGALT1, COPA, CORO1C, CSDE1, CSE1L, CSNK1A1, CTNNA1, CTNNB1, CTR9, CTSB, CYB5B, CYB5R3,
CYCS, CYRIB, DAZAP1, DAZAP2, DCAF7, DCP2, DDOST, DDX1, DDX39A, DDX5, DEPDC1, DHCR24, DHRS2, DNMT1, DSG2, DSTN, DUSP4, DYNC1H1, ECT2, EFR3A, EIF1AX, EIF4G1, EIF4G2, EIF5, EIF5A,
ENAH, ENO1, EPCAM, EREG, ERH, ERO1A, EXOC5, FAM168B, FAM3C, FAT1, FBXO41, FKBP1A, FKBP4, FSCN1, FTH1, FXR1, G3BP2, GABARAP, GDF15, GFPT1, GHITM, GLG1, GLO1, GMFB, GNAS,
GNB1, GNB2, GOT2, GRSF1, GSPT1, GTF2A1, H1-0, H1-10, H2AX, H2AZ1, H3-3A, H3-3B, HDAC2, HDGF, HEXB, HIF1A, HIF1AN, HIPK1, HIPK3, HLA-A, HLA-C, HLTF, HMGA2, HMGB1, HMGB2,
HMGCS1, HMGN1, HMMR, HNRNPA2B1, HNRNPC, HNRNPD, HNRNPK, HOMER2, HOXA9, HSBP1, HSP90AA1, HSP90AB1, HSP90B1, HSPA4, HSPD1, HSPE1, HSPH1, HUWE1, IARS1, IARS2, IGF2BP3, ILF2, IMPDH1, ITGA6, ITGB1,
ITM2B, ITPRID2, JPT1, JUP, KDM1A, KHDRBS1, KIF1C, KIF20A, KIF23, KIF5B, KITLG, KLC1, KLF10, KPNA2, LANCL1, LAPTM4B, LBR, LDHA, LDHB, LDLR, LGALS1, LIMA1, LMNB1, LRRC58, LYPLA1,
MAP1LC3B, MAPK6, MAPRE1, MARCHF7, MARCKSL1, MATR3, MAZ, MCM6, MCMBP, MDH1, MET, MGAT4B, MIB1, MKI67, MORF4L1, MORF4L2, MSI2, MSN, MT-CO1, MT-CO2, MT-ND3, MTDH, MTRNR2L12, MTUS1, MYH9,
MYL12A, MYL12B, MYL6, NCAPD2, NCAPG, NCKAP1, NDC1, NDUFB8, NDUFS1, NELFCD, NEMP1, NOMO1, NONO, NPEPPS, NPLOC4, NRBP1, NSD2, NT5E, NTSR1, NUFIP2, NUP155, NUP160, NUP58, NUP88, NUSAP1,
OAZ1, OTUD4, OXCT1, PABIR2, PAFAH1B1, PAK2, PANK3, PARP1, PCBP1, PCNA, PCNP, PDIA3, PDIA6, PDS5A, PEBP1, PFN1, PFN2, PGAM4, PGK1, PHC2, PHLDA1, PICALM, PIGT, PIK3CB, PKN1,
PKN2, PLBD2, PLK1, PLOD1, POLE3, POLR2A, POLR2B, PPIA, PPP1CA, PPP1CB, PPP1R15B, PPP2R1A, PPP2R5C, PPP3CA, PRC1, PRDX1, PRDX3, PRKAR1A, PRRC2B, PSMA4, PSMD1, PSMD2, PTBP2, PTBP3, PTGES3,
PTMS, PTP4A2, PTTG1, PYGL, QSOX1, RAB10, RAB7A, RACGAP1, RAD21, RAD23B, RALY, RAN, RB1, RBBP7, REEP5, RHOA, RHOBTB3, RNASE12, RNF43, RPL22, RPL30, RPL32, RPLP0, RPLP1, RPLP2,
RPN2, RPS10, RPS23, RPS24, RPS3A, RPS4X, RPS9, RPSA, RRM1, RTN4, S100A11, S100A9, SEC23A, SEPTIN6, SERF2, SETD7, SFPQ, SFXN1, SLC25A3, SLC4A7, SMARCC2, SMARCE1, SMC1A, SNRNP200, SOD1,
SOX4, SPAG9, SPTBN1, SREBF1, SRP9, STARD7, STIP1, STMN1, SUMO2, SZRD1, TAF15, TAOK1, TCP1, TM9SF2, TMEM106C, TMEM167A, TMEM245, TMPO, TMSB10, TNFRSF10B, TNKS2, TNPO1, TOP2A, TPGS2, TPI1,
TPM4, TPT1, TPX2, TRIP12, TSC22D1, TUBA1A, TUBB2A, TUFM, TWF1, TXN, UBA1, UBA52, UBB, UBC, UBE2D3, UBE2I, UBE2K, UBE4A, UBQLN1, UBQLN4, UBR5, UHMK1, USP22, USP9X, VARS1,
VCAN, VDAC1, WASHC5, WDR1, XPO1, XRCC5, XRN2, YAP1, YARS1, YBX1, YBX3, YES1, YWHAE, YWHAG, YWHAH, YWHAQ, YWHAZ, ZDHHC2, ZDHHC20, ZFP91, ZNF24

Down-regulated or lower (154):
TRIM28 PTMAP5 RPS2P5 RPS3 MT-ATP6 TOMM20 PHLDB2 RPL26 TMED9 MT-ND6 SRXN1 CBX6 CAV1 RACK1 RCC2 NPM1 RPL4 DNM2 PYCR1 MT-CO3 SLC7A5 AHCY MLEC FLNB DDX21
SRP72 CD44 FBL WARS1 DNAJB1 CDC27 HINT1 MT-ND1 AK2 RANGAP1 TGM2 ERRFI1 JPT2 RPL7 MAP4 RPS18 CPT1A EIF4B RPL3 DKK1 TMED10 BCL2L1 BRD2 SLC25A32 DDIT4
CDC20 EZR CLUH CAPZA1 MYO19 PTK2 AARS1 NF2 PRPF8 NAA25 RPL6 MT-ND4 PPRC1 NQO1 EEF2 MT-ND2 EIF4A1 MYC MTAP RPL28 EIF4H SLC25A6 DNAJC8 RMRP CYP24A1
HMGA1 ARF6 NAT10 SHC1 SMARCA5 PEG10 PTBP1 SLC3A2 TUBA1B RPL41 ALYREF AZIN1 HSPA8 EIF3L GPRC5A RPL13A SLC39A6 RPS6 PTPN11 PTMA RPL36 ACTN4 TCOF1 TXNDC5 NUCLEOLIN
RBBP4 MDK PPIB G3BP1 PLEC ALDH1A3 FTL GAPDH PDCD11 NOLC1 IQGAP1 TUBA1C FLNA EIF4A2 SLC25A21 RPS20 SEPTIN7 KRT8 SLC16A1 NME1-NME2 HNRNPA1 HNRNPUL1 PHGDH YWHAB AKAP12
SELENOI PDIA4 RPL19 RPL29 TPM3 PRELID1 RPL23 WASF2 UNC45A UNG RPL35A ACTG1 TXNRD1 KRT18 TCEA1P2 RPL7A PABPC1 HSPA1B COX4I1 RPL17 EPN1 EPRS1 MTHFD2 EEF1A1 PTPRF
RPS5 CCND1 IMPDH2 RPS2

Study: GSE56788
